Organism: Homo sapiens
Source: Harmonizome dataset Tahoe Therapeutics Tahoe 100M Perturbation Atlas
Set type: drug perturbation
Association: gene-drug perturbation associations by differential expression of gene following drug perturbation
Measurement: gene expression by RNA-seq

Increased expression (100):
- GBE1 (1,4-alpha-glucan branching enzyme 1)
- FNDC3B (fibronectin type III domain containing 3B)
- CHST11 (carbohydrate sulfotransferase 11)
- LINGO2 (leucine rich repeat and Ig domain containing 2)
- MSI2 (musashi RNA binding protein 2)
- CLIP4 (CAP-Gly domain containing linker protein family member 4)
- NGLY1 (N-glycanase 1)
- MAP1LC3B (microtubule associated protein 1 light chain 3 beta)
- PRELID2 (PRELI domain containing 2)
- PHF21A (PHD finger protein 21A)
- RBPJ (recombination signal binding protein for immunoglobulin kappa J region)
- KMT2E (lysine methyltransferase 2E (inactive))
- DCBLD2 (discoidin, CUB and LCCL domain containing 2)
- CLEC2D (C-type lectin domain family 2 member D)
- CFAP20DC (CFAP20 domain containing)
- MMP12 (matrix metallopeptidase 12)
- ERO1A (endoplasmic reticulum oxidoreductase 1 alpha)
- DLG1 (discs large MAGUK scaffold protein 1)
- MDGA2 (MAM domain containing glycosylphosphatidylinositol anchor 2)
- TANC2 (tetratricopeptide repeat, ankyrin repeat and coiled-coil containing 2)
- SETD5 (SET domain containing 5)
- FMNL2 (formin like 2)
- UBA6 (ubiquitin like modifier activating enzyme 6)
- SMG1 (SMG1 nonsense mediated mRNA decay associated PI3K related kinase)
- ANKRD28 (ankyrin repeat domain 28)
- PARP14 (poly(ADP-ribose) polymerase family member 14)
- NOTCH2 (notch receptor 2)
- SREBF2 (sterol regulatory element binding transcription factor 2)
- MAP4 (microtubule associated protein 4)
- PDE8A (phosphodiesterase 8A)
- ELF2 (E74 like ETS transcription factor 2)
- ITGB5 (integrin subunit beta 5)
- BCKDHB (branched chain keto acid dehydrogenase E1 subunit beta)
- BIRC6 (baculoviral IAP repeat containing 6)
- STXBP3 (syntaxin binding protein 3)
- SOX10 (SRY-box transcription factor 10)
- KDM7A (lysine demethylase 7A)
- RTN4 (reticulon 4)
- P4HB (prolyl 4-hydroxylase subunit beta)
- MEF2A (myocyte enhancer factor 2A)
- ASCC3 (activating signal cointegrator 1 complex subunit 3)
- PDIA3 (protein disulfide isomerase family A member 3)
- ESYT2 (extended synaptotagmin 2)
- RAPGEF6 (Rap guanine nucleotide exchange factor 6)
- CCDC14 (coiled-coil domain containing 14)
- KDM4C (lysine demethylase 4C)
- SSH1 (slingshot protein phosphatase 1)
- DOCK7 (dedicator of cytokinesis 7)
- CTNNA1 (catenin alpha 1)
- PNPLA8 (patatin like domain 8, phospholipase A2)
- TSC22D2 (TSC22 domain family member 2)
- TMEM165 (transmembrane protein 165)
- FLNB (filamin B)
- C1GALT1 (core 1 synthase, glycoprotein-N-acetylgalactosamine 3-beta-galactosyltransferase 1)
- OGT (O-linked N-acetylglucosamine (GlcNAc) transferase)
- AGPAT5 (1-acylglycerol-3-phosphate O-acyltransferase 5)
- PHLDA1 (pleckstrin homology like domain family A member 1)
- KIAA1958 (KIAA1958)
- NPEPPS (aminopeptidase puromycin sensitive)
- TPTEP2-CSNK1E (TPTEP2-CSNK1E readthrough)
- TENM3 (teneurin transmembrane protein 3)
- PIK3C3 (phosphatidylinositol 3-kinase catalytic subunit type 3)
- CALD1 (caldesmon 1)
- DOT1L (DOT1 like histone lysine methyltransferase)
- ADAM17 (ADAM metallopeptidase domain 17)
- PIK3C2A (phosphatidylinositol-4-phosphate 3-kinase catalytic subunit type 2 alpha)
- PNISR (PNN interacting serine and arginine rich protein)
- ASPH (aspartate beta-hydroxylase)
- USP32 (ubiquitin specific peptidase 32)
- CDK19 (cyclin dependent kinase 19)
- LNPEP (leucyl and cystinyl aminopeptidase)
- AGTPBP1 (ATP/GTP binding carboxypeptidase 1)
- ZMYM2 (zinc finger MYM-type containing 2)
- MARK3 (microtubule affinity regulating kinase 3)
- SH2B3 (SH2B adaptor protein 3)
- AKAP10 (A-kinase anchoring protein 10)
- HELZ (helicase with zinc finger)
- RYBP (RING1 and YY1 binding protein)
- PRKRIP1 (PRKR interacting protein 1)
- SEC24A (SEC24 homolog A, COPII component)
- NBAS (NBAS subunit of NRZ tethering complex)
- DACH1 (dachshund family transcription factor 1)
- PTBP3 (polypyrimidine tract binding protein 3)
- MACROD2 (mono-ADP ribosylhydrolase 2)
- ELL2 (elongation factor for RNA polymerase II 2)
- RNF19A (ring finger protein 19A, RBR E3 ubiquitin protein ligase)
- AP3B1 (adaptor related protein complex 3 subunit beta 1)
- P4HA1 (prolyl 4-hydroxylase subunit alpha 1)
- HERC3 (HECT and RLD domain containing E3 ubiquitin protein ligase 3)
- CHD1 (chromodomain helicase DNA binding protein 1)
- RERE (arginine-glutamic acid dipeptide repeats)
- ATXN1 (ataxin 1)
- SMAD4 (SMAD family member 4)
- ZNF292 (zinc finger protein 292)
- DNAJB14 (DnaJ heat shock protein family (Hsp40) member B14)
- CNIH3 (cornichon family AMPA receptor auxiliary protein 3)
- RFX7 (regulatory factor X7)
- CHD1L (chromodomain helicase DNA binding protein 1 like)
- PPP2R3A (protein phosphatase 2 regulatory subunit B''alpha)
- UBR5 (ubiquitin protein ligase E3 component n-recognin 5)

Decreased expression (100):
VIM, MT2A, RPS3, GAPDH, FN1, TMSB10, IMMP2L, ENO1, FTL, NPM1, EIF1, RPLP1, NRG3, HSP90AB1, RPL35A, PGK1, RPS6, RPL12, PTMA, ICAM1, RPL23, TPT1, SQSTM1, HSP90AA1, RACK1,
ANKRD1, RPL11, SERPINE2, RPL31, LSAMP, ST13, ACTG1, RPL34, RPS8, NAP1L1, RPLP2, POTEF, RPS21, RUNX1, CALM2, RPL37A, RPS14, CSDE1, RPS12, RPS13, LOC112694756, ARL6IP1, RPL19, RPL32, RPL5,
KLF6, RPS29, PABPC1, RPS24, RPL13A, TM4SF1, EEF2, ENO2, RPL36, DDX5, RAB7A, EIF3A, FRMD5, VDAC1, HNRNPH1, NEDD4L, FRMD4A, RPS19, S100A9, RPS27A, RPLP0, TPI1, CALU, SFTPA2, RPS4X,
B2M, RPL37, CXCL8, RPL27, HDAC9, RPL38, RPS23, RPS16, RASAL2, EIF5B, TFPI2, SLC38A1, TOMM20, RPL8, CTNNB1, ST6GAL1, COMMD10, DNAJA1, EXOC4, CA8, RPL27A, HNRNPK, RSL1D1, CAP1, CANX

Gene set: Carbidopa (monohydrate)_SK-MEL-2
Carbidopa (monohydrate) perturbation in SK-MEL-2 cell line (Tahoe Therapeutics)
